BRD-K68174511_torin-2_MDAMB231_24_h_0.04_um
Homo sapiens, Harmonizome dataset LINCS L1000 CMAP Signatures of Differentially Expressed Genes for Small Molecules

Set type: small molecule perturbation
Association: gene-small molecule associations by differential expression of gene following small molecule perturbation
Measurement: gene expression by L1000 assay

Increased expression (32):
ABCG1, CYP3A5, TNNT1, CD59, TM4SF1, ICAM1, LOC100272216, DDR1, CFD, KRT19, CEBPD, MDK, VCAN, MAPT, 1060P11.3, EFNA1, KRT18, SERPINA1, TCF4, ZDHHC11, CDC50B, GHR, GPX3, LXN, HLA-DQA1,
ALDH5A1, ARL4C, SOD2, PDLIM1, TRAPPC6A, LEPR, TFPI

Decreased expression (15):
- GINS2 (GINS complex subunit 2)
- DTL (denticleless E3 ubiquitin protein ligase adapter)
- CDC6 (cell division cycle 6)
- CDC25A (cell division cycle 25A)
- PRKACB (protein kinase cAMP-activated catalytic subunit beta)
- PPP3CA (protein phosphatase 3 catalytic subunit alpha)
- MELK (maternal embryonic leucine zipper kinase)
- PARP2 (poly(ADP-ribose) polymerase 2)
- CDC20 (cell division cycle 20)
- RRM2 (ribonucleotide reductase regulatory subunit M2)
- NUSAP1 (nucleolar and spindle associated protein 1)
- NRIP1 (nuclear receptor interacting protein 1)
- CENPU (centromere protein U)
- FEN1 (flap structure-specific endonuclease 1)
- POLE2 (DNA polymerase epsilon 2, accessory subunit)
